Gene set: 6-bromoindirubin-3'-oxime-7101
Species: Homo sapiens
Database: Harmonizome dataset CMAP Signatures of Differentially Expressed Genes for Small Molecules
Set type: small molecule perturbation
Association: gene-small molecule associations by differential expression of gene following small molecule perturbation
Measurement: gene expression by microarray

Increased expression (100):
MAP7D3, SLC26A2, CYP1B1, SPIDR, P3H4, HNMT, GOSR2, CREM, SERBP1, VPS37C, HAUS6, CALML4, PRODH, MAFG, HINFP, TMEM127, TPR, ZNF473, ITGB5, TCF12, DLX2, OGFR, ZNHIT2, PCSK6, SKIC3,
ERG28, RECQL4, MOB1A, TIPARP, SLC4A7, SH2B3, ALDH1A3, KAT2A, CCPG1, RIPOR1, NAP1L1, HK2, HIRA, ITM2B, TOX4, IL1R1, INPP4A, RPL23AP7, ATG4B, STOML1, TTC9, TRAIP, PTK6, MYOF, CSRP2,
SETD4, SNAPC3, SH3BP2, MAGOH, PRRC2C, MDM2, ATN1, IRF6, TNFRSF10B, METTL25B, CRYBG3, NUFIP1, SNAPC4, NAA60, CTTN, FAM174B, RND2, U2SURP, ZNF518A, TRAFD1, MRPL57, USP34, CYP2J2, CYP1A1, CYP27B1,
ZFYVE9, SSPN, CEP162, ST3GAL1, ABCG2, SOD2, TMEM161A, NBL1, GMEB1, TRAF6, SF3A2, RUFY3, BAHD1, PAIP2B, PEX26, PPP1R3D, HTATSF1, SLC25A44, NCAPH2, NUP62CL, SF3B4, RPS28, SOAT1, DHX34, NAAA

Decreased expression (96):
- A4GALT (alpha 1,4-galactosyltransferase (P1PK blood group))
- ABHD14A (abhydrolase domain containing 14A)
- ALKBH1 (alkB homolog 1, histone H2A dioxygenase)
- ANKZF1 (ankyrin repeat and zinc finger peptidyl tRNA hydrolase 1)
- ANXA1 (annexin A1)
- ARAF (A-Raf proto-oncogene, serine/threonine kinase)
- ARHGEF16 (Rho guanine nucleotide exchange factor 16)
- ARMCX1 (armadillo repeat containing X-linked 1)
- B3GNT2 (UDP-GlcNAc:betaGal beta-1,3-N-acetylglucosaminyltransferase 2)
- BCKDHB (branched chain keto acid dehydrogenase E1 subunit beta)
- BIK (BCL2 interacting killer)
- BRIP1 (BRCA1 interacting DNA helicase 1)
- C1orf56 (chromosome 1 open reading frame 56)
- C5 (complement C5)
- CALCOCO1 (calcium binding and coiled-coil domain 1)
- CCDC28A (coiled-coil domain containing 28A)
- CDK3 (cyclin dependent kinase 3)
- CEMIP2 (cell migration inducing hyaluronidase 2)
- CLEC16A (C-type lectin domain containing 16A)
- CNNM4 (cyclin and CBS domain divalent metal cation transport mediator 4)
- CWF19L1 (CWF19 like cell cycle control factor 1)
- CYP26A1 (cytochrome P450 family 26 subfamily A member 1)
- DAPP1 (dual adaptor of phosphotyrosine and 3-phosphoinositides 1)
- DDX54 (DEAD-box helicase 54)
- DEAF1 (DEAF1 transcription factor)
- DEPTOR (DEP domain containing MTOR interacting protein)
- DRC4 (dynein regulatory complex subunit 4)
- EIF2S3 (eukaryotic translation initiation factor 2 subunit gamma)
- ELP3 (elongator acetyltransferase complex subunit 3)
- ENTPD5 (ectonucleoside triphosphate diphosphohydrolase 5)
- ERI3 (ERI1 exoribonuclease family member 3)
- GAB2 (GRB2 associated binding protein 2)
- GMIP (GEM interacting protein)
- H2AC14 (H2A clustered histone 14)
- H4C4 (H4 clustered histone 4)
- HSD17B11 (hydroxysteroid 17-beta dehydrogenase 11)
- HSPB8 (heat shock protein family B (small) member 8)
- IFI35 (interferon induced protein 35)
- IFT70A (intraflagellar transport 70A)
- INF2 (inverted formin 2)
- KCNF1 (potassium voltage-gated channel modifier subfamily F member 1)
- KDM7A (lysine demethylase 7A)
- KLHDC3 (kelch domain containing 3)
- KLHL12 (kelch like family member 12)
- KLHL26 (kelch like family member 26)
- MAMLD1 (mastermind like domain containing 1)
- MMP3 (matrix metallopeptidase 3)
- NCAPD2 (non-SMC condensin I complex subunit D2)
- NECTIN3 (nectin cell adhesion molecule 3)
- OGDH (oxoglutarate dehydrogenase)
- OLFML2A (olfactomedin like 2A)
- P2RX4 (purinergic receptor P2X 4)
- PCSK7 (proprotein convertase subtilisin/kexin type 7)
- PILRB (paired immunoglobin like type 2 receptor beta)
- PLD3 (phospholipase D family member 3)
- PLEKHO1 (pleckstrin homology domain containing O1)
- PLP2 (proteolipid protein 2)
- PNRC1 (proline rich nuclear receptor coactivator 1)
- PSENEN (presenilin enhancer, gamma-secretase subunit)
- PSMC3 (proteasome 26S subunit, ATPase 3)
- RAB32 (RAB32, member RAS oncogene family)
- RAB4B (RAB4B, member RAS oncogene family)
- RASAL1 (RAS protein activator like 1)
- RGS17 (regulator of G protein signaling 17)
- RHOC (ras homolog family member C)
- RIC8B (RIC8 guanine nucleotide exchange factor B)
- RNF146 (ring finger protein 146)
- RPL23AP32 (ribosomal protein L23a pseudogene 32)
- SEMA4A (semaphorin 4A)
- SENP2 (SUMO specific peptidase 2)
- SERTAD3 (SERTA domain containing 3)
- SGPP1 (sphingosine-1-phosphate phosphatase 1)
- SIDT1 (SID1 transmembrane family member 1)
- SLC25A23 (solute carrier family 25 member 23)
- SLC35C1 (solute carrier family 35 member C1)
- SLC39A7 (solute carrier family 39 member 7)
- SLC6A14 (solute carrier family 6 member 14)
- SLC8B1 (solute carrier family 8 member B1)
- SMG9 (SMG9 nonsense mediated mRNA decay factor)
- SMIM14 (small integral membrane protein 14)
- SPAG4 (sperm associated antigen 4)
- STX1A (syntaxin 1A)
- SYTL2 (synaptotagmin like 2)
- TAP1 (transporter 1, ATP binding cassette subfamily B member)
- TARS2 (threonyl-tRNA synthetase 2, mitochondrial)
- TBX19 (T-box transcription factor 19)
- TCTA (T cell leukemia translocation altered)
- TLE5 (TLE family member 5, transcriptional modulator)
- TMEM230 (transmembrane protein 230)
- TMPRSS3 (transmembrane serine protease 3)
- TRPM4 (transient receptor potential cation channel subfamily M member 4)
- VPS26C (VPS26 endosomal protein sorting factor C)
- WDR76 (WD repeat domain 76)
- XPNPEP3 (X-prolyl aminopeptidase 3)
- ZBTB22 (zinc finger and BTB domain containing 22)
- ZMAT3 (zinc finger matrin-type 3)
